Organism: Homo sapiens
Source: Harmonizome dataset CMAP Signatures of Differentially Expressed Genes for Small Molecules
Set type: small molecule perturbation
Association: gene-small molecule associations by differential expression of gene following small molecule perturbation
Measurement: gene expression by microarray

Increased expression (100):
OXCT2, NFKBIB, ADARB1, CHST1, LAMP1, IGLJ3, RETN, PSEN2, MST1L, POLQ, VPS37A, WIPF1, ZNF10, NMT1, MUC4, ASPH, DDN, ITPK1, RALGDS, PIP, FLJ21369, XAF1, UBXN1, SSPN, CNR2,
GNAZ, DRD2, OPRPN, NDUFA2, COMT, NCR2, ITGA8, ADAM3A, COL6A1, GSK3A, CASP1, ABCA1, GPR157, MTCP1, PAX8, HHAT, HAND1, PRY, NLRX1, SLC43A3, OR12D2, POU3F4, PARVA, TUBA3C, PREX2,
IFIT1, GFI1, ALOXE3, CRY2, CALD1, SDC2, CCDC28B, GJA8, FGF16, TMEFF1, RSPH14, IGL, FGFBP1, MEG3, EFR3B, ODAD2, SLC35D1, EDA, SEMA3F, NNMT, ABL2, FBXO2, NOX1, HHLA1, MIER2,
KCNMB1, CD6, HFE, XDH, KBTBD11, PMCHL1, SPTBN5, GUCY1A2, MATN1, EIF1AY, AGFG2, PLA2G3, MSMB, CD248, ANP32A, PIK3IP1, SCN10A, KLHL25, S100A13, APOM, GUK1, KCNK5, ZSCAN18, ELK3, MOCS1

Decreased expression (94):
ABHD14A AKAP12 AKIP1 ALDH3B1 ALKBH4 ALS2CL ANO10 ARMC6 ARPIN ASPSCR1 ATF7IP2 BATF BMAL2 BRAF CASP3 CCZ1B CGA CHD8 CIC CLDN15 CUEDC1 CWF19L1 DNAJC22 DUSP2 DVL1
EFNA3 EMSY EPB41L5 EXO5 FAAH FANCC FKBP14 GALK1 GBP2 GDAP1 GINS4 GPATCH3 GTF2A1 GUSBP3 H2AC17 H3C2 HOOK1 HSPA1L ITGA3 ITGA5 KANSL1L KAT2A KMT5A LDAF1 LHPP
LRP3 LYPLA2P1 MAFG MANBA METTL25B MITF MXD3 N4BP3 NABP2 NALF2 NDRG4 NRGN NRSN2 OPA3 PAFAH1B2 PHACTR4 PIGL PLCB3 PPT2 PRR14L PRRG4 RALGPS2 RFTN1 RNF19B RPGR
RPL23AP32 SLC16A6 SLC46A3 SRD5A3 SUZ12P1 SYTL2 TAB1 TBX19 TCTN2 TEP1 TFIP11 TRIM45 WDR76 XYLT2 ZBTB48 ZNF428 ZNF446 ZNF652 ZNF668

Gene list: haloperidol-5200
